Organism: Homo sapiens
Source: Harmonizome dataset LINCS L1000 CMAP Signatures of Differentially Expressed Genes for Small Molecules
Set type: small molecule perturbation
Association: gene-small molecule associations by differential expression of gene following small molecule perturbation
Measurement: gene expression by L1000 assay

Increased expression (160):
FHL1, NME4, H2BC8, AREG, KLK5, WEE1, TENT5A, CDC25A, STOM, AEBP1, RBP1, ZFP36, TPM4, IGFBP3, CDCA4, SAT1, PLAUR, CFD, TCF7L2, COQ10B, FOSB, COL1A1, ATF3, KLK11, CYP1B1,
CYP1A1, MFAP5, TNFAIP3, MAGEA3, S100A12, ASPN, PDE8B, FNDC3B, FGFR3, SINHCAF, ISG15, HNRNPD, KRT6B, IL1R2, MXRA5, RAD9A, CGA, KLF10, STK17B, SOSTDC1, IRF7, SOX9, KLK10, IER2, BAG2,
OASL, CXCL8, PTPRO, NFKBIA, CCNL1, SRRM2, CTSV, DHCR7, HCAR3, ANXA3, CST6, ZNF430, AKIRIN1, BTG3, FGF13, NR4A3, STAT1, SLC2A3, SERPINF1, FOXC1, SOX4, FST, BRD4, PLPP3, RLF,
RAPGEF2, COL6A1, MAGEA6, PSPC1, JUND, CITED2, EPHA4, 1060P11.3, FZD7, MMP9, GADD45B, ZFP36L1, ADM, AKR1C2, AKAP8L, PLOD2, CTSB, H1-2, COL6A3, SRC, SASH1, TXNL4B, AKR1C1, SERPINB3, IGF2BP3,
CDKN1B, ENPP2, THBS1, HIC2, ELF1, JUN, AKR1C3, POLR1D, SERPINB2, PUM1, HES1, CLEC5A, FASN, RAB11FIP1, UBQLN2, KDM3A, CD59, RGCC, IER3, ATP1B1, FABP4, INSIG1, NUP58, ASCL1, LDLR,
GSTP1, DUSP4, GLUL, KCNJ15, MAFF, KLF6, JAG1, TBC1D1, BRD2, SPRR1A, RRAGC, TGFBR3, SEC62, MMP19, EGR1, ID2, FOXO1, COL6A2, ACSL1, LAMP3, PPP1R15A, CCN2, HMGCS1, HERC5, SMAD3,
NR2F2, IGFBP4, SFRP1, TNFAIP6, ME1, ID4, TIPARP, MCL1, DUSP2, GPNMB

Decreased expression (89):
- FUT8 (fucosyltransferase 8)
- CRYBG1 (crystallin beta-gamma domain containing 1)
- TSEN2 (tRNA splicing endonuclease subunit 2)
- PDGFA (platelet derived growth factor subunit A)
- MGAT2 (alpha-1,6-mannosyl-glycoprotein 2-beta-N-acetylglucosaminyltransferase)
- ATMIN (ATM interactor)
- HSPA8 (heat shock protein family A (Hsp70) member 8)
- TDO2 (tryptophan 2,3-dioxygenase)
- CASP1 (caspase 1)
- ELP1 (elongator acetyltransferase complex subunit 1)
- CSK (C-terminal Src kinase)
- PDZK1IP1 (PDZK1 interacting protein 1)
- XBP1 (X-box binding protein 1)
- EIF5 (eukaryotic translation initiation factor 5)
- TBC1D31 (TBC1 domain family member 31)
- CFB (complement factor B)
- TFPI2 (tissue factor pathway inhibitor 2)
- VCAM1 (vascular cell adhesion molecule 1)
- PTPRE (protein tyrosine phosphatase receptor type E)
- CBS (cystathionine beta-synthase)
- PPP1R3C (protein phosphatase 1 regulatory subunit 3C)
- EXT1 (exostosin glycosyltransferase 1)
- PAFAH1B1 (platelet activating factor acetylhydrolase 1b regulatory subunit 1)
- COG2 (component of oligomeric golgi complex 2)
- CX3CR1 (C-X3-C motif chemokine receptor 1)
- POLG2 (DNA polymerase gamma 2, accessory subunit)
- ACSL5 (acyl-CoA synthetase long chain family member 5)
- SLC37A4 (solute carrier family 37 member 4)
- MAT2A (methionine adenosyltransferase 2A)
- METTL13 (methyltransferase 13, eEF1A N-terminus and K55)
- RARRES2 (retinoic acid receptor responder 2)
- ZNF623 (zinc finger protein 623)
- STEAP3 (STEAP3 metalloreductase)
- RNF167 (ring finger protein 167)
- CPE (carboxypeptidase E)
- SYNE3 (spectrin repeat containing nuclear envelope family member 3)
- POP5 (POP5 ribonuclease P/MRP subunit)
- PRKACB (protein kinase cAMP-activated catalytic subunit beta)
- DNAJB1 (DnaJ heat shock protein family (Hsp40) member B1)
- AMIGO2 (adhesion molecule with Ig like domain 2)
- INTS3 (integrator complex subunit 3)
- FANCF (FA complementation group F)
- KLHDC2 (kelch domain containing 2)
- PLAT (plasminogen activator, tissue type)
- NREP (neuronal regeneration related protein)
- F12 (coagulation factor XII)
- MSLN (mesothelin)
- ZNF302 (zinc finger protein 302)
- NMRK1 (nicotinamide riboside kinase 1)
- CPB1 (carboxypeptidase B1)
- ZNF32 (zinc finger protein 32)
- ARPC5 (actin related protein 2/3 complex subunit 5)
- TBC1D16 (TBC1 domain family member 16)
- NT5DC2 (5'-nucleotidase domain containing 2)
- GIMAP6 (GTPase, IMAP family member 6)
- HSPA6 (heat shock protein family A (Hsp70) member 6)
- KCNS3 (potassium voltage-gated channel modifier subfamily S member 3)
- B3GNT1
- PRUNE2 (prune homolog 2 with BCH domain)
- DKK3 (dickkopf Wnt signaling pathway inhibitor 3)
- RFX5 (regulatory factor X5)
- CBR3 (carbonyl reductase 3)
- AZGP1 (alpha-2-glycoprotein 1, zinc-binding)
- PDZD2 (PDZ domain containing 2)
- CDKN2C (cyclin dependent kinase inhibitor 2C)
- MS4A6A (membrane spanning 4-domains A6A)
- NOL3 (nucleolar protein 3)
- APEX1 (apurinic/apyrimidinic endodeoxyribonuclease 1)
- APPBP2 (amyloid beta precursor protein binding protein 2)
- ALAS1 (5'-aminolevulinate synthase 1)
- PIP (prolactin induced protein)
- PEG10 (paternally expressed 10)
- EXOSC4 (exosome component 4)
- TSPAN12 (tetraspanin 12)
- DPYSL2 (dihydropyrimidinase like 2)
- KRCC1 (lysine rich coiled-coil 1)
- ZW10 (zw10 kinetochore protein)
- SEMA5A (semaphorin 5A)
- DNAJB2 (DnaJ heat shock protein family (Hsp40) member B2)
- CCND2 (cyclin D2)
- PNN (pinin, desmosome associated protein)
- ATM (ATM serine/threonine kinase)
- CEACAM6 (CEA cell adhesion molecule 6)
- GJA1 (gap junction protein alpha 1)
- HPGD (15-hydroxyprostaglandin dehydrogenase)
- THYN1 (thymocyte nuclear protein 1)
- CEP15 (centrosomal protein 15)
- JCHAIN (joining chain of multimeric IgA and IgM)
- SRSF7 (serine and arginine rich splicing factor 7)

Set: BRD-K84595254_-666_MCF7_6.0_h_10.0_um
